ABHD13
Homo sapiens, CM4AI KOLF21J CRISPRi Gene Perturbation Atlas, Harmonizome

Up-regulated genes (234):
ABCD1, ACBD4, ACSL5, ACTR1B, ADAM8, ADD3, ADSL, AKIRIN2, ALDH4A1, AMN, ANGPTL3, ANKRD53, APLP1, APOBEC3B, APOH, APOL4, ARAF, ASCL3, ASIC3, ASZ1, ATP23, AVEN, AZGP1, AZI2, BATF,
BCAM, BMP5, BOLA2, C1QTNF9, C7orf57, CABCOCO1, CADM2, CAMK2B, CARD6, CARNS1, CASQ2, CATSPERZ, CBFA2T3, CCDC9B, CD163, CDC20B, CEMP1, CFAP119, CFB, CFHR3, CHRNB2, CHRNB3, CIMIP5, CLDN9, CLEC18C,
CLEC2D, CLEC4E, CLPS, CLPSL2, CMPK2, CMTM5, CNGB1, COQ9, COX4I2, COXFA4L3, CPB2, CRELD1, CSAG3, CTRL, DCT, DDC, DERL1, DIRAS3, DLAT, DLL4, DLX3, DNAJC5G, DQX1, DRAP1, DRC1,
DYRK1B, EFCAB12, EIF5A2, ELAVL4, ELFN2, EMP1, ENOX1, ENTPD3, EPCIP, ERICH4, EXPH5, FAM151B, FAM177B, FAM81B, FASTKD2, FBXO39, FBXO40, FCRLB, FGF22, FGR, FNDC7, FNDC8, FNDC9, GAA, GALR3,
GBA3, GCGR, GFRA4, GLI3, GLRX, GLYATL1, GNAT3, GNPAT, GP1BA, GRIN1, H2AZ2, HAUS6, HCRTR1, HES7, HIGD1C, HKDC1, HS3ST6, IER5L, IFIT2, IGIP, IL3, IL40, KATNIP, KCNA5, KCNE2,
KCNK4, KCNS1, LDHC, LIMS1, LINGO2, LOC124900192, LRRC27, LRRC32, LTB4R, LVRN, LY6G6C, MAB21L2, MEPE, MESP2, MINAR2, MRAP, MYOCOS, NANOGNB, NANOS3, NLRP9, NOG, NPR3, NXPH4, OIT3, OR10A4,
OR9G4, OSR2, P2RY13, PAPOLB, PCDHA7, PCDHB12, PCDHB6, PCDHGA7, PGM5, PHF24, PLA1A, PLCZ1, PNPLA1, PPEF2, PPP1R14C, PRR18, PRRT1B, PRSS57, PSORS1C1, RAB40AL, RANBP9, RASA1, RHOXF2, RHOXF2B, RIMBP3C,
RNASE6, ROM1, RSPH6A, RTN4RL1, SIX6, SLC34A1, SLC39A5, SLC47A2, SLC67A1, SLC6A18, SLFN12L, SMG9, SNX32, SP5, SPATA46, SPMIP7, SPOCK3, SPRY2, SRL, SSBP1, ST3GAL2, STARD6, STYXL2, SVOP, SYCE1L,
SYT15, TARDBP, TAS2R5, TAS2R50, TBC1D3I, TBX10, TBX5, TCP11X1, TEX29, TLR1, TLX1, TMEM151A, TOR2A, TPRA1, TPSD1, TPTE, TRIM15, TRIM31, TSPAN8, UBL4B, USH1G, VCX3A, WDR35, WFDC6, XIRP2,
XKR3, ZBED6, ZDHHC11, ZNF436, ZNF575, ZNF593OS, ZNF664, ZNF99, ZNG1C
